Organism: Homo sapiens
Source: Enrichr library Table Mining of CRISPR Studies
Set type: hits from tables of published CRISPR screens

Genes (12):
TDH SDHC GNAS DLD CAVIN2 THRA UGD ALDH7A1 SDHD SDHA SDHB LDHA

Gene list: Dehydrogenases eib, PMC2764856 (Table4)
Study: PMC2764856
